Gene set: Belinostat_SW 1271
Species: Homo sapiens
Database: Harmonizome dataset Tahoe Therapeutics Tahoe 100M Perturbation Atlas
Description: Belinostat perturbation in SW 1271 cell line (Tahoe Therapeutics)
Set type: drug perturbation
Association: gene-drug perturbation associations by differential expression of gene following drug perturbation
Measurement: gene expression by RNA-seq

Increased expression (100):
HSP90B1 HSP90AA1 GAPDH TAF1D HNRNPA2B1 PABPC1 CANX TPX2 HSP90AB1 CALU P4HB TOP2A APLP2 HNRNPU TXNRD1 RPL23 SMC4 HSPA5 CENPF GOLGA4 GFPT1 SETD5 PCBP2 GOLGB1 NUP58
ITGB1 RPLP1 KIAA1958 PJA2 RPL12 ANLN MTDH HSPA8 KIF5B MKI67 RPL26 ARIH1 CEP295 RBM39 ABL1 SPAG9 PIBF1 DEK RB1CC1 P4HA1 TNPO1 DIAPH3 SPTBN1 COG5 FNIP1
GOLGA2 ZNF292 RARS1 CLTC DDX46 PHIP LCORL PTMA YBX1 CEP250 SLC2A3 ARL15 TMEM123 PRKDC WDPCP HNRNPA1 SQSTM1 RPS8 EEF2 PSME4 CLINT1 MRE11 CHD1 CALR IARS1
BASP1 YWHAZ HJURP AP2B1 RPS3 TPR TENT2 NAP1L1 GOLT1B KLHL24 ARHGEF12 SRP54 CCDC88A WAC RAB10 GPHN DYNC2H1 PPP1R12A HMMR HNRNPC ANKRD28 HELZ UBQLN1 PIKFYVE RPLP2

Decreased expression (100):
- FNDC3B (fibronectin type III domain containing 3B)
- ZC3HAV1 (zinc finger CCCH-type containing, antiviral 1)
- TMSB10 (thymosin beta 10)
- CD44 (CD44 molecule (IN blood group))
- ANGPTL4 (angiopoietin like 4)
- DST (dystonin)
- SERPINE2 (serpin family E member 2)
- UACA (uveal autoantigen with coiled-coil domains and ankyrin repeats)
- HMGA2 (high mobility group AT-hook 2)
- PHLDB2 (pleckstrin homology like domain family B member 2)
- POTEF (POTE ankyrin domain family member F)
- IMMP2L (inner mitochondrial membrane peptidase subunit 2)
- PRSS23 (serine protease 23)
- KCNMA1 (potassium calcium-activated channel subfamily M alpha 1)
- PLOD2 (procollagen-lysine,2-oxoglutarate 5-dioxygenase 2)
- FMNL2 (formin like 2)
- MTHFD1L (methylenetetrahydrofolate dehydrogenase (NADP+ dependent) 1 like)
- N4BP2L2 (NEDD4 binding protein 2 like 2)
- MACF1 (microtubule actin crosslinking factor 1)
- NALCN (sodium leak channel, non-selective)
- ZBTB20 (zinc finger and BTB domain containing 20)
- RAI14 (retinoic acid induced 14)
- SVIL (supervillin)
- THSD4 (thrombospondin type 1 domain containing 4)
- NDRG1 (N-myc downstream regulated 1)
- OSMR (oncostatin M receptor)
- PRR16 (proline rich 16)
- MAP4K4 (mitogen-activated protein kinase kinase kinase kinase 4)
- EGFR (epidermal growth factor receptor)
- DDX60 (DExD/H-box helicase 60)
- PALM2AKAP2 (PALM2 and AKAP2 fusion)
- CD55 (CD55 molecule (Cromer blood group))
- FTH1 (ferritin heavy chain 1)
- ITGA2 (integrin subunit alpha 2)
- RIGI (RNA sensor RIG-I)
- NAV3 (neuron navigator 3)
- TANC2 (tetratricopeptide repeat, ankyrin repeat and coiled-coil containing 2)
- TIMP1 (TIMP metallopeptidase inhibitor 1)
- SLCO4A1 (solute carrier organic anion transporter family member 4A1)
- PITPNC1 (phosphatidylinositol transfer protein cytoplasmic 1)
- FLNB (filamin B)
- UBE2E2 (ubiquitin conjugating enzyme E2 E2)
- SPOCK1 (SPARC (osteonectin), cwcv and kazal like domains proteoglycan 1)
- IGFBP3 (insulin like growth factor binding protein 3)
- PRKCA (protein kinase C alpha)
- PODXL (podocalyxin like)
- SLC25A37 (solute carrier family 25 member 37)
- PLEK2 (pleckstrin 2)
- ENO2 (enolase 2)
- MAP3K20 (mitogen-activated protein kinase kinase kinase 20)
- PARD3 (par-3 family cell polarity regulator)
- AGAP1 (ArfGAP with GTPase domain, ankyrin repeat and PH domain 1)
- PCED1B (PC-esterase domain containing 1B)
- IFIT2 (interferon induced protein with tetratricopeptide repeats 2)
- TPT1 (tumor protein, translationally-controlled 1)
- DPYD (dihydropyrimidine dehydrogenase)
- FMN1 (formin 1)
- ERO1A (endoplasmic reticulum oxidoreductase 1 alpha)
- DCBLD2 (discoidin, CUB and LCCL domain containing 2)
- FNDC3A (fibronectin type III domain containing 3A)
- MARCKS (myristoylated alanine rich protein kinase C substrate)
- CDCP1 (CUB domain containing protein 1)
- ZFHX3 (zinc finger homeobox 3)
- LDHA (lactate dehydrogenase A)
- IGF2 (insulin like growth factor 2)
- CUX1 (cut like homeobox 1)
- RSAD2 (radical S-adenosyl methionine domain containing 2)
- NT5E (5'-nucleotidase ecto)
- PTPRG (protein tyrosine phosphatase receptor type G)
- S100A10 (S100 calcium binding protein A10)
- PMAIP1 (phorbol-12-myristate-13-acetate-induced protein 1)
- RSF1 (remodeling and spacing factor 1)
- NPAS2 (neuronal PAS domain protein 2)
- PTPN14 (protein tyrosine phosphatase non-receptor type 14)
- JMJD1C (jumonji domain containing 1C)
- SMURF2 (SMAD specific E3 ubiquitin protein ligase 2)
- MAP3K5 (mitogen-activated protein kinase kinase kinase 5)
- SERPINE1 (serpin family E member 1)
- SEMA4B (semaphorin 4B)
- PTK2 (protein tyrosine kinase 2)
- BAZ2B (bromodomain adjacent to zinc finger domain 2B)
- EFNA5 (ephrin A5)
- AKAP13 (A-kinase anchoring protein 13)
- BTG1 (BTG anti-proliferation factor 1)
- BMPR2 (bone morphogenetic protein receptor type 2)
- DTNA (dystrobrevin alpha)
- WARS1 (tryptophanyl-tRNA synthetase 1)
- LAMA5 (laminin subunit alpha 5)
- S100A6 (S100 calcium binding protein A6)
- PMEPA1 (prostate transmembrane protein, androgen induced 1)
- SH3KBP1 (SH3 domain containing kinase binding protein 1)
- ASAP1 (ArfGAP with SH3 domain, ankyrin repeat and PH domain 1)
- ITGAV (integrin subunit alpha V)
- AKAP12 (A-kinase anchoring protein 12)
- MYOF (myoferlin)
- ZBTB7A (zinc finger and BTB domain containing 7A)
- PAG1 (phosphoprotein membrane anchor with glycosphingolipid microdomains 1)
- BCAR3 (BCAR3 adaptor protein, NSP family member)
- ACTG1 (actin gamma 1)
- B2M (beta-2-microglobulin)
